Rectal Men Anal Intercourse GSE83245 2
Homo sapiens, Enrichr library RNAseq Automatic GEO Signatures Human

Study: GSE83245
Set type: genes differentially expressed between conditions of a GEO RNA-seq study

Up-regulated or higher (250):
TMEM213 SLC33A1 SLMAP NBEAL1 BICD1 VCL UGCG USP34 TIRAP EDNRA OSBPL6 PRRC2C PICALM NRG1 CLIC4 LYST AGPAT4 SEMA3A PTPN12 RP11-33O4.2 HMGCS1 EPAS1 TCIM KRT15 NAMPT
MDGA1 PAPPA KLF6 INPP5F MYO9A ITGA8 RP11-26J3.4 PIK3AP1 PDGFRA PLEKHG1 RAB3GAP2 HIVEP1 ITGA10 LTBP2 RP11-98J23.2 TOP1 SPINK5 OAS3 PPP1R12A SETX LTBP1 RSKR LILRA6 PHF20L1 CPZ
CAPN8 SLC16A14 MYO5C BIRC6 MME TMED8 PCDH18 HSPG2 PYROXD1 CDH13 LIN54 RGS9 TWSG1 SQLE RGS5 AP4E1 SOCS4 NID1 ZNF106 GUSBP2 NT5C2 DENND3 LL22NC03-80A10.6 LCOR PAPSS1
ZNF860 MTPN TRIM61 SAMD9L PTGS2 PIM1 SHOC2 COL1A2 SLC6A6 ADAMTS7 ZMIZ1 POLH USP32 EDEM1 CBL CCSER2 PTPRE CNOT6 XPR1 SPAG9 FAP SERPINE2 EDNRB SOX5 EIF4G3
WASHC4 CTSE SLAIN2 IL1RN RC3H2 DOCK4 ACY3 SOX6 HHIP APOL6 HEG1 PXDN SPRED1 MYO1E KAT2B SHISAL1 AHNAK JAK2 BMP7 RIC1 HSD17B12 ROCK2 TRIM40 CLIP1 TANK
PDE10A TTC39B PPP2R5C OASL ECT2 PDLIM5 SENP1 TMF1 DCUN1D1 ITSN2 MCFD2 XIAP KDR OSBPL11 LRRFIP1 SAMD8 DEPDC5 ELOVL6 SEC23A CEACAM3 MSMO1 SDC2 BDNF SALL1 BBS7
FOXO1 ACAP2 KATNAL1 RP2 SECISBP2L MED13 ACTR2 EIF2AK2 GAPVD1 COL4A5 COL8A1 OSBPL10 PHF6 CFLAR PAPLN PLAU ENTPD3 GUCY1A2 HMGXB4 BMPR2 F2R ANO4 DRC10 ZDHHC21 TRIP11
EIF1AXP1 OTULIN HSD17B7 RP11-124L9.2 MACF1 STARD4 PARP9 NAV1 FGD6 CHL1 COL6A3 ALDH1A3 APOOL BMP5 CPEB4 ANKRD12 MEGF9 LAMB1 MUC12 PAX8 CDC27 NPY AKR1C1 MAPK6 SEC24A
EFR3A TFEC GCLM ADRA2A ARHGAP28 RAP2C TPCN2 ITGB3 AFAP1 HPSE CCNE2 LRP12 FNDC3B KIF2A ITGAV MASP1 GTF2H2C F3 MFGE8 HGF FIBCD1 ACTR3 RNF144A MFSD2A PIK3C2A
ERCC4 SC5D MIB1 MUC4 ITGA11 AHR LOX ASAP1 DPY19L2P2 LHFPL2 BLTP3B GPR161 PODNL1 CEP135 DYRK1A CYP51A1 GNA13 NOCT USP6NL CHUK HSD17B7P2 LIG4 SGMS2 VAMP7 SCN3A

Down-regulated or lower (250):
RPS17, SNORC, KDM1A, TAF6L, MAZ, TRMT61A, VEGFB, BABAM1, MATK, PGAP2, ERI3, RPS25, SRMS, BBS2, CCND2, VMA22, CD207, NOP53, CHID1, ZBTB12, HDDC3, PPFIA3, PEMT, CTD-2331H12.5, FANCL,
ZNF3, NENF, CRLS1, MAP1LC3A, ATP12A, MLST8, RPS2, MRPL11, RPP38, RNF212, SPIN2B, RPL34, BEX3, MRPS21, PRPF19, ADORA3, KLHDC3, ATRAID, PPP1R3E, DDX49, MZT2A, PKDCC, MTG1, ENDOV, TMEM101,
PEBP1, C12orf57, PPP1R1B, AAAS, CUTA, HACL2, HDDC2, ECI2, CFC1, MRPS26, THEM4, DGCR6L, RP9, SKAP1, CLNS1A, TEN1, VKORC1, NHP2, PPP1R37, HPGDS, PRKRIP1, ATP5MC2, WASH3P, MKS1, AC012314.4,
VPS11, EEF1B2, PRDX5, BCRP2, DHRS4L2, RMND1, SELENBP1, RHBDL1, MAF1, RPL11, DRG2, SEZ6L2, LRP3, DDX41, GPX1, SIX5, PCBD1, ZNF709, JMJD8, FIS1, ADPRHL1, RP11-475C16.1, TMEM9, CFAP410, SLC39A2,
TGM3, BCL7C, MRPL57, UQCR11, RPS15, ZNF174, ZNF282, MTG2, ZDHHC24, MGMT, MCAT, PDRG1, POP7, EIF4EBP1, HDHD5, RPL13A, RPLP2, FBXW4, CD101, POLE4, LILRA4, SMIM20, MACROD1, PDCD5, NPEPL1,
RPL30, ZNHIT2, CRYBA2, TTR, AC012314.1, HPS6, EIF3F, EXOSC5, SNU13, HSD17B8, SMS, RP11-641D5.1, BCAT2, NACA, NALF2, EPHB2, IL17RC, EBPL, TOMM22, AC012314.2, TMEM198, LRRC17, RPS4Y1, TXNDC12, PNPLA4,
FAM27E3, XAB2, COQ8A, RP4-669L17.8, PRPF31, DMAC1, RPS14, GTF2IRD2B, TRAPPC6A, SST, LYSET, PFDN5, PRAC1, TP53I11, RPL23AP42, SCAMP5, GFOD2, SFXN4, NUDT2, AC012314.3, LRRN3, MT1JP, B3GALT6, MRPS18B, PTPRN,
RNF113A, SDR39U1, CYP2J2, AGBL5, PRR22, IMPA2, RPLP1, KRT40, ZNF205, ZNF446, MRPL55, CIROZ, UROS, SMIM19, DUS1L, AKIP1, ORMDL3, FDX2, NME4, HPCA, LGR6, POP5, TLE2, EFNA5, ADH1C,
REXO4, DDO, ANKS3, OXA1L, SLC37A4, BABAM2, NUDT16L1, DPH1, TTLL1, AC012314.5, ZNF226, CIZ1, PDF, IDUA, SMIM10L2A, MOAP1, CD160, CMA1, LRIT2, MRPL24, RPS29, RPS3, TMEM60, GSS, PARL,
C11orf52, CDRT4, FAAP20, QPCT, IL17D, C20orf204, TOP1MT, FBP1, ISY1, CFAP65, SCCPDH, CTSG, ACAD9, TUBBP5, OGFOD2, AZGP1, AC012314.6, TMEM18, ZNF717, ALKBH7, EIF3C, AMT, RPL35, COA5, COMMD7
